cotinine-5246
Homo sapiens, Harmonizome dataset CMAP Signatures of Differentially Expressed Genes for Small Molecules

Set type: small molecule perturbation
Association: gene-small molecule associations by differential expression of gene following small molecule perturbation
Measurement: gene expression by microarray

Increased expression (100):
PPFIBP2 TNFRSF11B SERPINA7 MAN1A2 SCN4A MIER2 SIX3 DDX60 AIRE SNRPN COLGALT2 LILRA4 MAP4K2 CDH4 COL19A1 ELK3 PML ZNF415 OLFML2A PLPPR1 ARID3B CD52 KRT19P2 INPP5J CLEC10A
SULT2A1 ITGA3 TRIM29 KRT38 LPAR3 CD53 FZD9 GHRHR DGKG GJD2 TGFA CDON PRB1 GM2A KRT6B CACNB1 SALL1 ARVCF PIP SNCA ZNF518A EPX TFAP2A ATN1 SLC7A8
LUZP4 UPK3B CTNS APOBEC3C IFNA17 CDC42 TICAM1 VN1R1 KANSL3 TONSL DNAH7 CHST1 TBC1D1 ORAI2 COL6A1 TMEM94 PADI3 ZNF37BP PLA2G2A KRT31 CACNA1I CD93 IGL REEP2 PIK3IP1
EPHB6 RSPH14 ZFP64 TAAR5 PLXNC1 IFNA2 ATP11A PDE1B THRB MTMR7 PON3 AQP3 FAM76A PSAT1 KSR1 SHFL GAST TSC2 PAK4 TREM1 TRH GRIK5 RAC2 RECK TECPR2

Decreased expression (98):
- NEAT1 (nuclear paraspeckle assembly transcript 1)
- TRAPPC14 (trafficking protein particle complex subunit 14)
- NUDT18 (nudix hydrolase 18)
- ZNF34 (zinc finger protein 34)
- BFSP1 (beaded filament structural protein 1)
- ZNF668 (zinc finger protein 668)
- HERC3 (HECT and RLD domain containing E3 ubiquitin protein ligase 3)
- NKRF (NFKB repressing factor)
- YIF1B (Yip1 interacting factor homolog B, membrane trafficking protein)
- ZNF10 (zinc finger protein 10)
- SP1 (Sp1 transcription factor)
- SPRY2 (sprouty RTK signaling antagonist 2)
- ARHGDIB (Rho GDP dissociation inhibitor beta)
- VGF (VGF nerve growth factor inducible)
- PRSS53 (serine protease 53)
- MAST3 (microtubule associated serine/threonine kinase 3)
- SLC12A9 (solute carrier family 12 member 9)
- ZIC3 (Zic family zinc finger 3)
- RASSF2 (Ras association domain family member 2)
- CEMIP2 (cell migration inducing hyaluronidase 2)
- RFTN1 (raftlin, lipid raft linker 1)
- RARS1 (arginyl-tRNA synthetase 1)
- HYI (hydroxypyruvate isomerase (putative))
- RBM42 (RNA binding motif protein 42)
- EPHX2 (epoxide hydrolase 2)
- HGS (hepatocyte growth factor-regulated tyrosine kinase substrate)
- ZDHHC11 (zDHHC palmitoyltransferase 11)
- SH3BGR (SH3 domain binding glutamate rich protein)
- ADAM15 (ADAM metallopeptidase domain 15)
- ODAD2 (outer dynein arm docking complex subunit 2)
- TLR5 (toll like receptor 5)
- NOS1AP (nitric oxide synthase 1 adaptor protein)
- MPP3 (MAGUK p55 scaffold protein 3)
- NXPH4 (neurexophilin 4)
- RNF39 (ring finger protein 39)
- PACSIN3 (protein kinase C and casein kinase substrate in neurons 3)
- RNPEPL1 (arginyl aminopeptidase like 1)
- CLCN6 (Cl-/H+ antiporter 6)
- RUNDC3B (RUN domain containing 3B)
- UBE2NL (ubiquitin conjugating enzyme E2 N like (gene/pseudogene))
- CLGN (calmegin)
- ABCA7 (ATP binding cassette subfamily A member 7)
- WDR18 (WD repeat domain 18)
- RHOC (ras homolog family member C)
- SLC26A2 (solute carrier family 26 member 2)
- TNFSF18 (TNF superfamily member 18)
- CES3 (carboxylesterase 3)
- HLA-DMA (major histocompatibility complex, class II, DM alpha)
- XYLT2 (xylosyltransferase 2)
- RAI2 (retinoic acid induced 2)
- TGFBRAP1 (transforming growth factor beta receptor associated protein 1)
- MANBA (mannosidase beta)
- ARHGEF17 (Rho guanine nucleotide exchange factor 17)
- TRIM36 (tripartite motif containing 36)
- CUZD1 (CUB and zona pellucida like domains 1)
- ALOX12P2 (arachidonate 12-lipoxygenase pseudogene 2)
- CHRM3 (cholinergic receptor muscarinic 3)
- UAP1L1 (UDP-N-acetylglucosamine pyrophosphorylase 1 like 1)
- RGS2 (regulator of G protein signaling 2)
- NLRX1 (NLR family member X1)
- MYL12A (myosin light chain 12A)
- DEPDC1 (DEP domain containing 1)
- ZFHX4 (zinc finger homeobox 4)
- AMT (aminomethyltransferase)
- ZNF552 (zinc finger protein 552)
- CHKB (choline kinase beta)
- RNF123 (ring finger protein 123)
- SLC31A2 (solute carrier family 31 member 2)
- GAMT (guanidinoacetate N-methyltransferase)
- VEZT (vezatin, adherens junctions transmembrane protein)
- FBXL6 (F-box and leucine rich repeat protein 6)
- ANXA2P3 (annexin A2 pseudogene 3)
- C1orf105 (chromosome 1 open reading frame 105)
- QPCTL (glutaminyl-peptide cyclotransferase like)
- LMO2 (LIM domain only 2)
- CYB5R1 (cytochrome b5 reductase 1)
- IFI27 (interferon alpha inducible protein 27)
- CUL9 (cullin 9)
- KLF3 (KLF transcription factor 3)
- CCNO (cyclin O)
- SPINK5 (serine peptidase inhibitor Kazal type 5)
- SEC61A2 (SEC61 translocon subunit alpha 2)
- SIX1 (SIX homeobox 1)
- VPS9D1 (VPS9 domain containing 1)
- LINC03124 (long independently transcribed non-coding RNA 3124)
- PCDHA5 (protocadherin alpha 5)
- SH2D4A (SH2 domain containing 4A)
- PNPO (pyridoxamine 5'-phosphate oxidase)
- FFAR2 (free fatty acid receptor 2)
- BCAS1 (brain enriched myelin associated protein 1)
- OSGIN1 (oxidative stress induced growth inhibitor 1)
- ABHD17B (abhydrolase domain containing 17B, depalmitoylase)
- TNFSF9 (TNF superfamily member 9)
- CINP (cyclin dependent kinase 2 interacting protein)
- IGFBP6 (insulin like growth factor binding protein 6)
- UBXN6 (UBX domain protein 6)
- KLHL28 (kelch like family member 28)
- RASSF8 (Ras association domain family member 8)
